CA-31-EV03_10uM
Homo sapiens, Harmonizome dataset NIBR DRUG-seq U2OS MoA Box Gene Expression Profiles

Dose=10uM (Novartis)

Set type: drug perturbation
Association: gene-drug perturbation associations by differential expression of gene following drug perturbation
Measurement: gene expression by RNA-seq

Increased expression (9):
- RPS18 (ribosomal protein S18)
- C19orf33 (chromosome 19 open reading frame 33)
- MYL6 (myosin light chain 6)
- HSPB1 (heat shock protein family B (small) member 1)
- RPL13A (ribosomal protein L13a)
- RPL28 (ribosomal protein L28)
- MDK (midkine)
- PPP4R2 (protein phosphatase 4 regulatory subunit 2)
- IL34 (interleukin 34)

Decreased expression (6):
- JPT1 (Jupiter microtubule associated homolog 1)
- TMA16 (translation machinery associated 16 homolog)
- FAM3C (FAM3 metabolism regulating signaling molecule C)
- ZMPSTE24 (zinc metallopeptidase STE24)
- ITPRID2 (ITPR interacting domain containing 2)
- RBM7 (RNA binding motif protein 7)
